Set: CPC015 MCF7 6H-pergolide mesylate-10.0
Species: Homo sapiens
Database: Enrichr library LINCS L1000 Chem Pert
Set type: genes differentially expressed after treatment with a drug or compound
Resource: https://clue.io/

Up-regulated or higher (11):
JUN, SPP1, ZWINT, CLN5, CRYGC, CEP83, APOC1, ARID4A, DNTTIP2, AAK1, AKAP13

Down-regulated or lower (6):
COPZ2 PLEKHH3 NFKBIE KIRREL1 PPP6R1 GATA3
